Organism: Mus musculus (genes given as human orthologs)
Source: ChEA3 benchmark signatures
Content: genes that go down after a single transcription factor is knocked out, knocked down or overexpressed (GEO study)

Genes (243):
ABCA1, ABHD17B, ACTB, ACTG1, ADAM19, ADD3, ADRB2, AKNA, ALCAM, ANTXR2, ARF6, ARHGDIB, ARID1A, ARPC5, ASNSD1, B3GNT5, BACH2, BCL6, BPTF, BRD2, BRWD1, BTG1, BTLA, CACYBP, CALM1,
CARD6, CBFB, CCDC71L, CCM2, CCR7, CD200, CD36, CD37, CD48, CD55, CD69, CD74, CD79B, CD81, CERK, CGGBP1, CHCHD10, CLEC2D, CLK1, CLTC, CMAHP, CNN2, CNP, COP1, CORO1A,
CRISP3, CRLF3, CSNK1G3, CTSC, CTSH, CXCR4, CXCR5, CYTIP, DAP, DAZAP2, DDX6, DHX15, DHX40, DNAJA1, DNAJB1, DNAJC7, DOCK11, DYNLL1, DYNLT3, EEF1A1, EEF1B2, EGR1, EIF2AK3, EMP3, EP300,
ETS1, F13A1, FAM107B, FBXO11, FCHSD2, FCMR, FCRLA, FILIP1L, FLI1, FLNB, FOXO1, FOXP1, FTH1, FXYD5, GGA2, GIMAP7, GMFG, GNB2, GPD1L, GPR155, GPR171, GSN, H3-3A, HEPACAM2, HERPUD1,
HEXB, HMGCS1, HMGN1, HNRNPUL1, HSPA1A, HSPA1B, HVCN1, IDH3G, IGHM, IGLC2, INTS4, IQGAP1, IRF4, IVNS1ABP, JAK1, JCHAIN, JTB, JUND, KCTD14, KLF2, KLHL24, KLHL6, KMO, KMT2E, LBR,
LCP1, LILRB4, LIMD1, LMBRD1, LMO2, LRRC8A, LSP1, LUC7L3, LY6D, MACROH2A1, MARCHF1, MAT2A, MAT2B, MBNL1, MEF2C, MKNK2, MTPN, MYADM, MYLIP, MYO5A, NEDD9, NEURL3, NR1I3, P2RY10, PAIP2,
PARP1, PBRM1, PDE7A, PLEKHA2, PPP1CC, PPP3CA, PPP4R2, PPTC7, PSENEN, PTBP3, PTEN, PTMA, PXDC1, PXK, RAB30, RABAC1, RAD17, RAP1A, RAP1B, RASGRP3, RBMXL1, RETREG1, RFK, RFTN1, RFX7,
RPIA, RPL11, RPL17, RPL23A, RPL7A, RPL8, RPL9, RPS29, RSRP1, S100A10, S100A11, S100A6, SAT1, SBK1, SELENOP, SELL, SERINC3, SERINC5, SERP1, SESN1, SGK1, SH3BGRL3, SIRT1, SLC30A5, SLC38A2,
SMAP2, SMIM14, SMPDL3A, SNX2, SORL1, SP3, SRSF9, ST3GAL6, ST6GAL1, ST8SIA4, STAP1, STK17B, STK4, STT3B, STX7, TAB2, TCF4, TCP11L2, TEC, TENT5A, TMEM64, TMOD3, TNFRSF13C, TPM4, TPT1,
TRIM25, TSC22D3, TSPAN13, TUBA1A, TXNDC5, TXNIP, UBA52, UBC, UBL3, UCHL3, VIM, VPREB3, XIST, YWHAQ, YWHAZ, ZFP36L1, ZFP36L2, ZNF318

Experiment: IRF4 KO MOUSE GSE51932 CREEDSID GENE 2774 DOWN
